Set: BRD-K46558254_-666_MCF7_24.0_h_10.0_um
Species: Homo sapiens
Database: Harmonizome dataset LINCS L1000 CMAP Signatures of Differentially Expressed Genes for Small Molecules
Set type: small molecule perturbation
Association: gene-small molecule associations by differential expression of gene following small molecule perturbation
Measurement: gene expression by L1000 assay

Increased expression (24):
ABCC3, CEACAM6, CTSE, DACH1, DDIT4, DEFA5, ERBB2, FGFR2, GPM6A, GRN, HEPH, IRAG2, LOC100505650, MAP3K5, PLXNB2, PRUNE2, PSAP, QPCT, RAP1GAP, SPINK4, TBX3, TGFA, TGFBI, TIPARP

Decreased expression (24):
1060P11.3, ACSL3, AK4, BIRC5, CCNB2, CDC20, CDKN3, CSRP2, CXCL12, DLGAP5, G0S2, GULP1, HMMR, HSPA13, IGHM, IGKV1-5, KRT17, LTF, LUM, PBK, PCNA, SAR1B, TMSB15A, TOP2A
